Organism: Homo sapiens
Source: Enrichr library TF-LOF Expression from GEO
Set type: genes differentially expressed after knockdown, knockout, mutation or overexpression of the named gene
Resource: http://www.ncbi.nlm.nih.gov/geo/

Up-regulated or higher (175):
220874_AT, ABI3BP, ACBD3, AF035314, AGO2, AK4, AKTIP, ALOX5, AMPD3, ANGPT2, ANKLE2, APOL2, ARHGAP45, ASXL1, ATAD2B, BANP, BBC3, BCL10, BCOR, BNIP1, BNIP3, BRPF1, BTN2A1, C11orf68, C1orf116,
CALM2, CAMTA2, CASP5, CCNG2, CCNT2, CDK13, CEP72, CFLAR, CLCN6, CLN5, COA4, COMT, CRBN, CSTF1, CTBP2, CXCR4, CYP26B1, DUSP4, DYRK1A, EIF5, ELF4, FAM131A, FAM47E, FBXO17, FEM1B,
FGD6, FLJ11292, FOXJ3, GBE1, GPATCH8, GPRC5A, GRB10, GSTT1, GTPBP2, HEMK1, HIF1A, HRH1, ID2, IGFBP7, IL1B, IMP3, ING2, INSIG2, INTS6, IRF9, IST1, JUND, KCMF1, KDM3A, KDM4B,
KRTAP2-4, LIF, LILRA1, LILRB2, LONP1, LONRF3, LRP12, MAFF, MAFG, MAP3K4, MAP3K9, MARCHF5, MDM2, MPPED2, MYD88, NAB2, NAMPT, NCK1, NCKIPSD, NEK1, NLRP3, NOL7, NSFL1C, NSG2, OAZ3,
OSER1, OXR1, PAPOLA, PARP8, PDZK1, PEA15, PELI1, PFDN4, PGS1, PHLDA1, PKD1, PLIN2, PPARD, PPP2CB, PPP4R1, PRKRIP1, PSMD7, RAE1, RASSF1, RIOK3, RIT1, RMND5A, RNF103, RPL26, SCG5,
SEMA4D, SEPTIN4, SETD4, SIK3, SLC2A3, SMAP1, SMNDC1, SMPX, SMURF1, SNW1, SOD2, SP2, STC2, SWAP70, SYT13, TENM4, TIPARP, TMBIM1, TMEM158, TMUB2, TNFSF14, TNIP2, TOM1L2, TRIM8, TRO,
TTC4, TTYH1, TXNDC9, TXNL1, U2SURP, UBC, UBE2E1, UBE2G1, UBN1, VCPKMT, VEGFA, WDR47, YJU2B, ZBTB17, ZEB1, ZFAND5, ZFP36L1, ZFP36L2, ZNF212, ZNF394, ZNF443, ZNF444, ZNF668, ZNF79, ZSCAN16

Down-regulated or lower (135):
- 214160_AT
- ABHD6 (abhydrolase domain containing 6, acylglycerol lipase)
- ACOT7 (acyl-CoA thioesterase 7)
- ACTBP9 (ACTB pseudogene 9)
- ADAM19 (ADAM metallopeptidase domain 19)
- ADSL (adenylosuccinate lyase)
- AGPAT2 (1-acylglycerol-3-phosphate O-acyltransferase 2)
- AI435747
- AL049314
- ALDH7A1 (aldehyde dehydrogenase 7 family member A1)
- ALG3 (ALG3 alpha-1,3- mannosyltransferase)
- ANAPC5 (anaphase promoting complex subunit 5)
- ANP32A (acidic nuclear phosphoprotein 32 family member A)
- ATP5F1D (ATP synthase F1 subunit delta)
- BIN1 (bridging integrator 1)
- BIRC5 (baculoviral IAP repeat containing 5)
- BTN3A3 (butyrophilin subfamily 3 member A3)
- CALD1 (caldesmon 1)
- CCDC102B (coiled-coil domain containing 102B)
- CCNB1 (cyclin B1)
- CDK14 (cyclin dependent kinase 14)
- CELP (carboxyl ester lipase pseudogene)
- CENPI (centromere protein I)
- CEP55 (centrosomal protein 55)
- CLN3 (CLN3 lysosomal/endosomal transmembrane protein, battenin)
- COMMD4 (COMM domain containing 4)
- COMP (cartilage oligomeric matrix protein)
- CTSC (cathepsin C)
- DACH1 (dachshund family transcription factor 1)
- DGCR8 (DGCR8 microprocessor complex subunit)
- DIMT1 (DIM1 rRNA methyltransferase and ribosome maturation factor)
- DKFZP564C152
- DLAT (dihydrolipoamide S-acetyltransferase)
- DLGAP1 (DLG associated protein 1)
- DMPK (DM1 protein kinase)
- EEA1 (early endosome antigen 1)
- EFEMP1 (EGF-like fibulin extracellular matrix protein 1)
- ELP1 (elongator acetyltransferase complex subunit 1)
- FABP7 (fatty acid binding protein 7)
- FAHD2A (fumarylacetoacetate hydrolase domain containing 2A)
- FGFR4 (fibroblast growth factor receptor 4)
- FLOT2 (flotillin 2)
- GAA (alpha glucosidase)
- GCDH (glutaryl-CoA dehydrogenase)
- GLUL (glutamate-ammonia ligase)
- GM2A (ganglioside GM2 activator)
- GPD1L (glycerol-3-phosphate dehydrogenase 1 like)
- GRK6 (G protein-coupled receptor kinase 6)
- GUCY2D (guanylate cyclase 2D, retinal)
- HACD3 (3-hydroxyacyl-CoA dehydratase 3)
- HFE (homeostatic iron regulator)
- HMOX2 (heme oxygenase 2)
- HNRNPA0 (heterogeneous nuclear ribonucleoprotein A0)
- HNRNPL (heterogeneous nuclear ribonucleoprotein L)
- HPSE (heparanase)
- HSD17B8 (hydroxysteroid 17-beta dehydrogenase 8)
- HSPA8 (heat shock protein family A (Hsp70) member 8)
- HTATSF1 (HIV-1 Tat specific factor 1)
- IFITM3 (interferon induced transmembrane protein 3)
- KATNB1 (katanin regulatory subunit B1)
- KIF20A (kinesin family member 20A)
- LGR5 (leucine rich repeat containing G protein-coupled receptor 5)
- LIMK1 (LIM domain kinase 1)
- LOC100287483
- LOC100506699
- MACROH2A1 (macroH2A.1 histone)
- MAP2K6 (mitogen-activated protein kinase kinase 6)
- MCCC2 (methylcrotonyl-CoA carboxylase subunit 2)
- MCM7 (minichromosome maintenance complex component 7)
- MID1 (midline 1)
- MIR1244-2 (microRNA 1244-2)
- MRPS12 (mitochondrial ribosomal protein S12)
- MSTO2P (misato family member 2, pseudogene)
- MTARC1 (mitochondrial amidoxime reducing component 1)
- MTCH2 (mitochondrial carrier 2)
- MTMR7 (myotubularin related protein 7)
- NACAD (NAC alpha domain containing)
- NCAPD2 (non-SMC condensin I complex subunit D2)
- NDUFS7 (NADH:ubiquinone oxidoreductase core subunit S7)
- NPRL3 (NPR3 like, GATOR1 complex subunit)
- PARVB (parvin beta)
- PCBD1 (pterin-4 alpha-carbinolamine dehydratase 1)
- PCDH17 (protocadherin 17)
- PDCD4 (programmed cell death 4)
- PDHA1 (pyruvate dehydrogenase E1 subunit alpha 1)
- PEG10 (paternally expressed 10)
- PLPBP (pyridoxal phosphate binding protein)
- POLD1 (DNA polymerase delta 1, catalytic subunit)
- POLR2F (RNA polymerase II, I and III subunit F)
- POLR2I (RNA polymerase II subunit I)
- PRDX6 (peroxiredoxin 6)
- PRPF31 (pre-mRNA processing factor 31)
- PSMB2 (proteasome 20S subunit beta 2)
- PSMB8 (proteasome 20S subunit beta 8)
- PTBP1 (polypyrimidine tract binding protein 1)
- PTCH1 (patched 1)
- PTGES (prostaglandin E synthase)
- PTN (pleiotrophin)
- PTPRJ (protein tyrosine phosphatase receptor type J)
- QKI (QKI, KH domain containing RNA binding)
- RIDA (reactive intermediate imine deaminase A)
- RRP7A (ribosomal RNA processing 7 homolog A)
- RRP8 (ribosomal RNA processing 8)
- SDHAF3 (succinate dehydrogenase complex assembly factor 3)
- SIGMAR1 (sigma receptor chaperone 1)
- SKP2 (S-phase kinase associated protein 2)
- SLC25A3 (solute carrier family 25 member 3)
- SLC2A8 (solute carrier family 2 member 8)
- SMARCD2 (SWI/SNF related BAF chromatin remodeling complex subunit D2)
- SMPDL3B (sphingomyelin phosphodiesterase acid like 3B)
- SNRPF (small nuclear ribonucleoprotein polypeptide F)
- SPCS3 (signal peptidase complex subunit 3)
- SRI (sorcin)
- SYMPK (symplekin scaffold protein)
- TBCCD1 (TBCC domain containing 1)
- TDP1 (tyrosyl-DNA phosphodiesterase 1)
- TLR4 (toll like receptor 4)
- TMA7 (translation machinery associated 7 homolog)
- TMEM144 (transmembrane protein 144)
- TMEM14A (transmembrane protein 14A)
- TMEM97 (transmembrane protein 97)
- TMX2 (thioredoxin related transmembrane protein 2)
- TNMD (tenomodulin)
- TNNI2 (troponin I2, fast skeletal type)
- TRAF3IP3 (TRAF3 interacting protein 3)
- TRIM29 (tripartite motif containing 29)
- TTPA (alpha tocopherol transfer protein)
- TUBB (tubulin beta class I)
- TUBB3 (tubulin beta 3 class III)
- TUFM (Tu translation elongation factor, mitochondrial)
- U43604
- UBAP2L (ubiquitin associated protein 2 like)
- UBE2S (ubiquitin conjugating enzyme E2 S)
- VSTM4 (V-set and transmembrane domain containing 4)
- ZC3H4 (zinc finger CCCH-type containing 4)

Set: sox4 16636670 acc3 lof human gpl96 gds2193
Study: GDS2193
